# Mir-126 Orchestrates Oncogenic B-Cell GSE78078 2

Organism: Mus musculus
Source: Enrichr library RNAseq Automatic GEO Signatures Mouse
Set type: genes differentially expressed between conditions of a GEO RNA-seq study

Up-regulated or higher (250):
H2-Aa Atp6v0a1 Crybg3 Clmp Msl1 Dhx58 Edaradd Itm2b Pou6f1 Ptk2 AIM1 Slc16a9 GM10271 Gm7582 Cela1 Igkv5-48 Dhrs1 Col1a2 Cxcl9 Ly6d Abhd6 Kat2b Timp2 Fcgr2b Prdm9
H2-M2 Bahcc1 Polm Iglv3 Dnase1l3 Ly6a Cel Chmp1b Gm8113 Sik1 Rab21 Ikbip Igf2r Igkv4-55 Rpl3l Iglc2 Cd180 Kdm1b Dock4 Naip2 Btg2 Fcmr Cd24a Dse Iglv1
Ms4a4c Timd4 Spns3 Ttc41 Galc Serpinb8 Otub2 Marco Cpq Asb13 Adgre1 Epb41l3 Hap1 Laptm4b Zbtb4 Tmem26 Rap2a Stk24 Ttyh2 Tcn2 Chst3 Gm28539 Dab2 Fcrla Tbx5
St8sia4 Pcdh9 Rab32 Ly6e Mamld1 Rnasel Cd63 Slc1a3 Stab2 Wfdc17 Cmpk2 Csf1r Naip5 Havcr2 Xdh H2-Q7 Lsmem1 Tnfsf12 Cfb Ipmk Nrp2 Scn9a Spic Gdap1 Spef2
Ripor2 Fbxo4 Scube3 H2-Ob Lyz1 Selenop Lynx1 Aif1 Cd74 Adgrg6 Gm5089 Btg1 Serinc5 Unc5a Fos Lgals3bp Acot1 Ifi211 H2-Eb1 Tspan10 Tns1 Dapk1 Trib2 Hbegf Slc38a9
Fbxo47 Gm28188 TCTE3 Rb1 Pdk2 Tinf2 Rtkn2 Iglc3 Tlcd3a Mapk11 Med30 Ifi213 Sash1 Jkamp Col1a1 Ikzf3 Naip6 Lad1 Slfn5 Adam19 Adgrf1 Epsti1 Efr3a Arel1 Cpeb4
Alcam Tstd1 Rnase6 Slfn2 Rnf5 Ublcp1 Zbtb18 Tmem100 Enpp4 Apol7e Aoah Edem3 Foxf2 Clec10a Cd68 Parp14 Bcl6 Ttc39c Kcna7 Capsl Fyb1 Sgpp2 Rrm2 AI607873 Opn3
Ccng1 Zfp366 Cacna1e Kcnj10 Ighd Il10rb Lima1 Ifi204 Ptprm Trim15 Evi2a Sp100 Ppt2 Slc7a8 Slfn8 Mefv Colq Psap Sgpp1 H2-Q6 BC094916 Trpm2 Rpl23a-ps3 Fcer1g Slc13a3
Cdo1 Ifi209 Ace Gm3604 Klhl14 Treml4 Igf1 Calcoco1 Pgap6 Ikzf1 Plekhj1 Mylip Sorbs3 Tgm1 Abcc3 Pigz Tgfbi Ifi206 Apobec3 Cd300c2 Ncoa4 Slamf6 Slc17a8 Ccl12 Gm5431
Slc25a37 Id2 C3 Tnfaip2 Lrrtm2 Arhgap28 Gpr65 Adgre4 Man2a1 Pkd1l1 Slc16a10 Adap2 Lyz2 Nid2 Cfh Pmp22 Lgr5 Csprs H2-Ab1 Snx24 Gm17195 Ciita Sh2d1b1 Cxcl16 Copz2

Down-regulated or lower (250):
1500009L16Rik, 2610005L07Rik, 2810459M11Rik, 2900026A02Rik, Abcb1a, Abl2, Ackr3, Ago2, Agpat4, Angptl4, Anks3, Aqp1, Arfgef3, Arg1, Arid5a, Atg14, Atp1a4, Atp6v0c-ps2, B4galt7, Bbc3, Bcl2, Bhmt2, Cabp4, Cd177, Cdh2,
Cdh7, Cdkn1a, Chac1, Chchd2l2, Chic2, Clock, Cnksr3, Cnn2, Creb5, Crebrf, Crim1, Cttnbp2nl, Cuedc1, Cxcr3, Cyp7a1, D16Ertd472e, D430019H16Rik, Ddit4, Dgkh, Dnaaf8, Dock10, Eef1b2, Ehd3, Elfn2, Eps8l3,
Epx, Ercc6, F2r, Fam167a, Fau, Fbxl7, Fbxo34, Fdps, Fgd5, Fgf5, Fhl2, Fstl1, Rgs16, Gjc2, Gm10036, GM10205, Gm10240, Gm10273, Gm10275, Gm10392, Gm10557, Gm11199, Gm11440, Gm11509, Gm12024,
Gm12335, Gm13315, Gm13370, Gm14648, Gm20379, Gm26528, Gm3052, Gm3200, Gm35876, Gm45209, Gm5641, Gm6081, Gm6706, Gm7452, Gm8399, Gm8451, Gm8624, GM9818, Gm9843, Gm9961, Gmds, Gnat2, Golm1, Gstm5, H60b,
Hecw2, Hes1, Hexim1, Hexim2, Hivep1, Hmgb1-rs16, Hoxb6, Hsp90ab1, Hspa1b, Htr1b, Il18r1, Il18rap, Il1rl1, Il22ra2, Il31ra, Il3ra, Il9r, Impg1, Iqsec3, Itga11, Itgb8, Itih3, Kansl1, Kcne3, Kcnmb1,
Kcns1, Kdr, Kit, Klhl30, Klrd1, Klrg2, Lamc1, Lca5l, Lcn4, Ldlrad4, Lpin2, Lrguk, Macc1, Macroh2a2, Macroh2a3, Marchf3, Mchr1, Mical2, Micall2, Msrb3, Muc13, Myo15a, Myo1b, Nedd4l, Nfic,
Npc1l1, Nr1i3, Nsg2, Odc1, Osbp2, Otud7a, Pcdh1, Pea15a, Pemt, Per2, Pfn1, Phactr2, Phxr4, Plagl1, Plch2, Plcl1, Prelid3a, Prkdc, Prr5, Prr5l, Prss55, Prss57, Rab44, Rapgef5, Ren1,
Reps1, Rgs8, Rhbdf1, Rhoj, Rhox4g, Rmp64, Rnf212, RP23-63O14.2, RP24-156K15.3, Rpgrip1, Rpl28, Rpl35, Rpl36, Rpl36-ps3, Rpl37a, Rpl41, Rps18, Rps21, Rps6kc1, Samsn1, Selenom, Septin4, Shisa2, Skap1, Slc1a1,
Slc29a3, Slc35e4, Slc35f4, Slc44a4, Slc47a2, Slc49a4, Slc7a3, Snhg16, Snrnp25, Sorbs1, Sox15, Spred2, Sqle, Srgap1, Ssbp2, St3gal1, Strc, Syna, Tcf7, Tdgf1-ps2, Tenm2, Tesc, Thumpd2, Tm4sf1, Tnfrsf10b,
Tnfsf8, Tnnt2, Trgv5, Trgv7, Trib3, Trim41, Trim9, Trio, Trpc3, Trpc5, Tspan15, Ttbk1, Ttc21a, Txk, Ubn1, Unkl, Vcp-rs, Wdfy1, Wdr17, Whrn, Wnt5b, Xirp1, Xkr4, Xrra1, Yeats2

Study: GSE78078
